Organism: Homo sapiens
Source: Harmonizome dataset NIBR DRUG-seq U2OS MoA Box Gene Expression Profiles
Set type: drug perturbation
Association: gene-drug perturbation associations by differential expression of gene following drug perturbation
Measurement: gene expression by RNA-seq

Increased expression (3):
- CYP4F2 (cytochrome P450 family 4 subfamily F member 2)
- IL18 (interleukin 18)
- OTOP2 (otopetrin 2)

Decreased expression (7):
- GALNS (galactosamine (N-acetyl)-6-sulfatase)
- TRIM11 (tripartite motif containing 11)
- SEC14L2 (SEC14 like lipid binding 2)
- CERK (ceramide kinase)
- ACKR3 (atypical chemokine receptor 3)
- SIL1 (SIL1 nucleotide exchange factor)
- ZNF3 (zinc finger protein 3)

Gene list: AD-29-IG16_0.01uM
Dose=0.01uM, Dibenzalacetone, N-Myristoyltransferase 1 (NMT1) Inhibitors targeting NMT1 (Novartis, 640180)
Link: https://pubchem.ncbi.nlm.nih.gov/compound/640180
